Organism: Homo sapiens
Source: Enrichr library RNAseq Automatic GEO Signatures Human
Set type: genes differentially expressed between conditions of a GEO RNA-seq study

Up-regulated or higher (250):
KDELR1, APMAP, H2AC12, H2BC21, H2BC5, PKM, ATP1A3, SLC1A5, TMEM214, SEMA4B, LRRC45, MAPK8IP1, GATAD2A, LRRC59, GRINA, HLA-E, DHCR7, THY1, SSR2, TMUB1, GPC1, TMX2, RELT, E2F2, PODXL2,
STEAP3, H2AC16, HLA-V, H2AC11, DAG1, RABAC1, SPINDOC, AC012314.5, SIGMAR1, G6PC3, VWA1, PTDSS1, CCDC124, DEGS1, DBN1, ADAM15, SIRPA, DPAGT1, SPCS1, H2AC20, TOR1A, IGSF8, P4HB, SLC39A1, C11orf24,
PIGT, NECTIN1, GPS1, ADCK2, H2BP2, RP11-343C2.11, H4C2, SELENON, SDC1, AGTRAP, AC012314.3, ALYREF, H2BC13, H2BC4, NME1-NME2, ITGA5, H2BC11, H3C2, MYBL2, PLXNB2, PCDH1, ZYX, KCNK5, NCSTN, SEMA4C,
CCDC86, DDOST, PLOD1, LRRC4B, LY6E, H2BC12, H2AC13, H4C12, H2AC18, TXNDC5, H4C3, IGSF3, H4C4, H2AC8, SMO, PPM1G, PLP2, RHBDF2, H1-5, PA2G4, DAD1, CYP26B1, MT-ND3, LRFN1, SURF4,
TMEM97, PVR, MRPL38, LRRC8E, SRPRA, H1-3, H2AC21, H4C8, MFSD2A, MYADM, CLSTN1, EPHB2, CD81, MANF, ESYT1, XXBAC-BPG32J3.22, SEC61A1, EFHD2, STRA13, SLC39A14, REEP4, DHCR24, PRKCSH, SYNGR2, H4C5,
TUBG1, P3H3, CBX4, SLC4A2, SNRPA, DOLK, FKBP2, NOTCH1, IL27RA, HMGA1, ARHGDIA, ECE1, NHERF1, EEF1A2, NTMT1, NOMO1, H2BC18, TRIP10, CANT1, ADGRF1, UBE2M, TRIR, PLCG2, PKMYT1, HM13,
TUFM, TEX261, H1-2, TAP2, SLCO4A1, MEA1, RPN2, SLC12A7, AC012314.2, HYOU1, H2BC27P, H2BC12L, INO80E, ALG3, H4C14, TSPAN33, TEX264, TMEM109, RASL10B, MANEAL, IER3, IMPDH1, ABCF2, TMEM185B, EMP1,
AGPAT2, SLC35C1, CCM2L, COLGALT1, CCN1, ATP6V0C, FZD2, H2BC17, TRIM47, ELOVL1, SND1, RPN1, IFI30, IGFBP4, TK1, SLC29A1, DDR1, AC010970.2, ICMT, MPZL1, SYT7, H2AC4, PLLP, EMP3, AC012314.4,
ITPR3, SLC35B2, FAM171A2, TGFB1, H2AC6, CBX2, B4GALT1, ATP1A1, H4C11, TECR, ERBB2, RP11-500M8.7, H2BC15, PDIA4, CD9, P4HA2, CLPTM1, POR, PPP1R18, LMAN2, SF3B4, UNC93B1, FGFRL1, AC012314.1, MOGS,
AUP1, SCARA3, H2AC17, PAQR4, ITM2C, B4GALNT1, CYREN, MTFP1, NDUFB9, TAGLN2, TUBB, TMEM151A, EBP, SACK1A, AC012314.6, RPTOR, CPNE2, CDR2L, H1-4, SLC9A1, SLC2A1, ADCY3, TEAD3, MCM5, IKBKGP1

Down-regulated or lower (250):
AC024937.6, ADAMTSL3, AGTPBP1, AKAP9, ANGPT1, ANKRD12, ANKRD18A, ANKRD20A5P, ANKRD20A8P, AOX1, AP1AR, ARID4A, ARID4B, ARL13B, ATM, ATP9B, ATRX, BBS12, BDP1, BIRC2, BLOC1S6, BLTP1, BRCA2, BRWD3, C21orf91,
C2CD5, C4orf33, CASD1, CASP8AP2, CATSPERT, CCDC112, CCDC14, CCDC150, CCDC18, CCDC186, CCDC82, CCDC88A, CCPG1, CENPE, CEP135, CEP290, CEP70, CFAP54, CH507-9B2.4, CNTRL, CTD-2021K4.1, CTD-2207O23.3, CUL5, CXCR5, CYSLTR1,
DBF4, DCP2, DEK, DGKH, DICER1, DMTF1, DMXL1, DMXL2, DNAJC2, DNM3, DPY19L2P1, DST, DYNC2H1, DYNLT3, ESCO1, FAM133B, FAM161A, FAM76B, FANCM, FAR1, FAR2P1, FGFR1OP2, FMNL2, G2E3, GCA,
GCC2, GOLGA4, GOLGA6L9, GOLGA8A, GOLGA8B, HECTD2, HIBCH, ICE2, IFT80, IFT88, IGIP, IPMK, JAK2, JMY, JRKL, KIAA1328, KIF14, KIF18A, KIF20B, KIF21A, KLHL24, KRIT1, KRR1, LIMS1, LIN7A,
LLNLF-176F2.1, LPAR6, LRRC58, LRRCC1, LRRTM4, LUC7L3, MIB1, MMP16, MOB1B, MPDZ, MTX3, MYSM1, N4BP2, NAA16, NBPF20, NEB, NKTR, NPIPB4, ODF2L, OTUD6B, OXR1, PARP15, PAXBP1, PCDHB4, PCGF5,
PFN1P2, PGAP1, PHF20L1, PI4K2B, PIK3CA, PIKFYVE, PMS1, POLI, PPFIA2, PPIP5K2, PREX2, PRPF39, PUS7L, PYGO1, RALGPS2, RASEF, RB1, RB1CC1, RBAK, REV3L, RMP64, ROCK1, RP11-153M7.3, RP11-488L18.4, RP11-73M18.2,
RP11-98J23.1, RP11-98J23.2, RPAP3, RWDD3, SASS6, SCAF11, SCLT1, SCOC, SCP2, SENP6, SENP7, SGO2, SLC25A46, SLC7A11, SMC4, SMC5, SNX2, SOX6, SPDL1, SPON2, SREK1, SRP9, STAM2, STK38L, SUZ12,
SYCP2, SYDE2, SYNE2, SYT16, TAB3, TAF2, TBC1D32, TCEAL9, TENT4B, TEX15, THAP12P5, TMEM170B, TMF1, TRAPPC8, TRIP11, TRPC1, TTC3, TTC3P1, TTLL7, TUT4, UACA, UBA5, USP34, USP53, VCPIP1,
VPS13A, VPS13C, VPS50, WASHC4, WDFY1, WDR17, YES1, YTHDC2, ZC3H11D, ZFYVE16, ZHX1, ZMAT1, ZNF10, ZNF107, ZNF117, ZNF138, ZNF146, ZNF204P, ZNF257, ZNF268, ZNF292, ZNF33A, ZNF33B, ZNF354A, ZNF37A,
ZNF37BP, ZNF441, ZNF471, ZNF518A, ZNF519, ZNF569, ZNF605, ZNF626, ZNF638, ZNF675, ZNF681, ZNF69, ZNF711, ZNF721, ZNF730, ZNF761, ZNF780B, ZNF781, ZNF81, ZNF84, ZNF85, ZNF91, ZNF92, ZSCAN30, ZZZ3

Gene set: Linc00261 Epigenetically-Regulated Essential Damage GSE110025 1
Study: GSE110025
